Gene set: Flutamide_COLO 205
Species: Homo sapiens
Database: Harmonizome dataset Tahoe Therapeutics Tahoe 100M Perturbation Atlas
Description: Flutamide perturbation in COLO 205 cell line (Tahoe Therapeutics)
Set type: drug perturbation
Association: gene-drug perturbation associations by differential expression of gene following drug perturbation
Measurement: gene expression by RNA-seq

Increased expression (100):
- MACC1 (MET transcriptional regulator MACC1)
- NDRG1 (N-myc downstream regulated 1)
- ELF3 (E74 like ETS transcription factor 3)
- LRCH1 (leucine rich repeats and calponin homology domain containing 1)
- B4GALT5 (beta-1,4-galactosyltransferase 5)
- ERBIN (erbb2 interacting protein)
- SPTBN1 (spectrin beta, non-erythrocytic 1)
- DSCAM (DS cell adhesion molecule)
- EGLN3 (egl-9 family hypoxia inducible factor 3)
- STK24 (serine/threonine kinase 24)
- PTBP3 (polypyrimidine tract binding protein 3)
- ZMYND8 (zinc finger MYND-type containing 8)
- EPS8 (EGFR pathway substrate 8, signaling adaptor)
- ZNF292 (zinc finger protein 292)
- TNFRSF21 (TNF receptor superfamily member 21)
- LIMA1 (LIM domain and actin binding 1)
- PADI1 (peptidyl arginine deiminase 1)
- TXNIP (thioredoxin interacting protein)
- PLOD2 (procollagen-lysine,2-oxoglutarate 5-dioxygenase 2)
- RNF149 (ring finger protein 149)
- MYO1E (myosin IE)
- PGK1 (phosphoglycerate kinase 1)
- ERRFI1 (ERBB receptor feedback inhibitor 1)
- FHL2 (four and a half LIM domains 2)
- KMT2E (lysine methyltransferase 2E (inactive))
- TMEM62 (transmembrane protein 62)
- YWHAZ (tyrosine 3-monooxygenase/tryptophan 5-monooxygenase activation protein zeta)
- FAT1 (FAT atypical cadherin 1)
- NFAT5 (nuclear factor of activated T cells 5)
- SRRM2 (serine/arginine repetitive matrix 2)
- OARD1 (O-acyl-ADP-ribose deacylase 1)
- NCKAP5 (NCK associated protein 5)
- ERO1A (endoplasmic reticulum oxidoreductase 1 alpha)
- CYP3A5 (cytochrome P450 family 3 subfamily A member 5)
- USP54 (ubiquitin specific peptidase 54)
- ARGLU1 (arginine and glutamate rich 1)
- IFNGR1 (interferon gamma receptor 1)
- CPEB4 (cytoplasmic polyadenylation element binding protein 4)
- VCL (vinculin)
- OCLN (occludin)
- KLF5 (KLF transcription factor 5)
- PTPN12 (protein tyrosine phosphatase non-receptor type 12)
- GBE1 (1,4-alpha-glucan branching enzyme 1)
- RAD51B (RAD51 paralog B)
- NRIP1 (nuclear receptor interacting protein 1)
- BTBD9 (BTB domain containing 9)
- STS (steroid sulfatase)
- SYNE2 (spectrin repeat containing nuclear envelope protein 2)
- PRELID2 (PRELI domain containing 2)
- ST14 (ST14 transmembrane serine protease matriptase)
- UBR2 (ubiquitin protein ligase E3 component n-recognin 2)
- KLF3 (KLF transcription factor 3)
- ARRDC3 (arrestin domain containing 3)
- SPATS2L (spermatogenesis associated serine rich 2 like)
- KIF16B (kinesin family member 16B)
- FZR1 (fizzy and cell division cycle 20 related 1)
- TMEM51 (transmembrane protein 51)
- DHRS3 (dehydrogenase/reductase 3)
- ARHGAP5 (Rho GTPase activating protein 5)
- AKAP13 (A-kinase anchoring protein 13)
- ADAM10 (ADAM metallopeptidase domain 10)
- LDHA (lactate dehydrogenase A)
- RAB6A (RAB6A, member RAS oncogene family)
- ITCH (itchy E3 ubiquitin protein ligase)
- PLAUR (plasminogen activator, urokinase receptor)
- ANKRD17 (ankyrin repeat domain 17)
- CD46 (CD46 molecule)
- MINDY2 (MINDY lysine 48 deubiquitinase 2)
- LURAP1L (leucine rich adaptor protein 1 like)
- CREB3L2 (cAMP responsive element binding protein 3 like 2)
- SREK1 (splicing regulatory glutamic acid and lysine rich protein 1)
- ARHGEF12 (Rho guanine nucleotide exchange factor 12)
- COG6 (component of oligomeric golgi complex 6)
- PTEN (phosphatase and tensin homolog)
- HS2ST1 (heparan sulfate 2-O-sulfotransferase 1)
- WDR26 (WD repeat domain 26)
- UGCG (UDP-glucose ceramide glucosyltransferase)
- MBNL1 (muscleblind like splicing regulator 1)
- ZNF148 (zinc finger protein 148)
- PTP4A2 (protein tyrosine phosphatase 4A2)
- RBM26 (RNA binding motif protein 26)
- MAP3K1 (mitogen-activated protein kinase kinase kinase 1)
- MBNL2 (muscleblind like splicing regulator 2)
- PDK3 (pyruvate dehydrogenase kinase 3)
- CD68 (CD68 molecule)
- SCNN1A (sodium channel epithelial 1 subunit alpha)
- GCNT3 (glucosaminyl (N-acetyl) transferase 3, mucin type)
- FRK (fyn related Src family tyrosine kinase)
- PHC3 (polyhomeotic homolog 3)
- HUWE1 (HECT, UBA and WWE domain containing E3 ubiquitin protein ligase 1)
- PIAS1 (protein inhibitor of activated STAT 1)
- SPINT1 (serine peptidase inhibitor, Kunitz type 1)
- CMIP (c-Maf inducing protein)
- NMU (neuromedin U)
- B3GNT5 (UDP-GlcNAc:betaGal beta-1,3-N-acetylglucosaminyltransferase 5)
- TNRC6B (trinucleotide repeat containing adaptor 6B)
- AKAP9 (A-kinase anchoring protein 9)
- EHF (ETS homologous factor)
- KLF6 (KLF transcription factor 6)
- ZDHHC20 (zDHHC palmitoyltransferase 20)

Decreased expression (100):
HSPA5, TPT1, GAPDH, GMDS, SQSTM1, HSP90B1, IRF1, LMO7, PTMA, GCLC, EZR, CHST11, MX1, RPS6, LCN2, H1-0, RRBP1, INTS6, FOS, RIGI, MX2, PERP, AHNAK, GOLGB1, HDLBP,
UGDH, SP100, CANX, STAT1, SDC4, EPHB2, ARHGAP26, AGR2, HNRNPA2B1, RPL19, MORF4L2, MSI2, AHI1, RPL34, RSAD2, ZSWIM6, XAF1, S100A10, ITGA6, RPLP1, HMGB1, HSP90AA1, HLA-C, FUS, RPS24,
ASH1L, IFIT3, PKM, P4HB, ARFGEF2, TXNRD1, FOSB, RPL12, RPL38, VDAC1, CATSPERB, GLO1, S100A6, LAMA4, ZC3HAV1, UBC, HCN1, EIF4G3, RPL7L1, IER3, SLC12A2, PLSCR1, RUNX1, UFM1, PARP14,
H3-3B, SLC38A2, DEK, DDX60L, EGR1, IFIT2, DNAJC3, DNAJA1, ACTG1, RPL31, AGAP1, MCL1, NPSR1, RPL32, KRT8, RAB1A, FTL, EIF1, RPL23, SLC9D1, SENP5, NCOA7, IARS1, ANXA2, TMSB10
